Organism: Homo sapiens
Source: Harmonizome dataset LINCS L1000 CMAP Chemical Perturbation Consensus Signatures
Set type: small molecule perturbation
Association: gene-small molecule associations by differential expression of gene following small molecule perturbation
Measurement: gene expression by L1000 assay

Increased expression (2):
DLD ADGRE5

Decreased expression (2):
NFKBIB, ETV1

Gene set: SIB-1553A
